# Benzethonium Chloride-30 mg/kg in Corn Oil-Rat-Heart-3d

Organism: Rattus norvegicus
Source: Enrichr library DrugMatrix
Set type: genes differentially expressed in rat or human cells and tissues after a compound
Resource: https://ntp.niehs.nih.gov/drugmatrix/

Up-regulated or higher (290):
Abcb6 Acads Ackr3 Acta1 Actl6a Adam15 Adamts1 Adamtsl4 Adprhl1 Agl Agrn Ahcy Anapc5 Anp32e Anxa5 Ap1s2 Ap2m1 Apoe Arap1 Arhgap21 Atf3 Atp1b1 Atp5mc2 Atp5mc3 Atp5pb
Atp6ap2 Babam2 Banf1 Bola1 Bri3 Btg2 C1qa C1qb C1qc Canx Casq2 Cavin2 Cavin3 Cd14 Cd36 Cd63 Cdkn1a Cebpd Ciapin1 Ckap5 Clic2 Clic4 Clk4 Clns1a Clu
Coa5 Cog2 Col4a1 Copa Cops4 Cops9 Cox14 Cox19 Cpt2 Cspg4 Ctbp1 Ctdsp1 Ctla2a Ctss Cxcl9 Dab2ip Dcn Degs1 Dek Dennd4b Depp1 Dhrs7c Dkk3 Dlc1 Dmac1
Dnajc15 Dnpep Dpp7 Dram2 Dsp Egln1 Eif2s3 Eif5 Emc10 Enc1 Fam111a Fbh1 Fbxw11 Fbxw5 Fgf9 Fhl1 Fhl2 Flna Fos Fxyd2 Gadd45a Gars1 Gask1b Gda Gfpt2
Gja1 Glmp Golga7 Gpc1 Gpx3 Gstp1 Hmgn3 Hp Hspb6 Hspb8 Htra1 Htra3 Id1 Idh3g Immt Ints14 Itgb1bp2 Itm2c Itpa Ivns1abp Jam2 Jtb Jun Kansl2 Kcnk3
Kgd4 Klc4 Pnp Kmt2b Lamb2 Lamp1 Lamtor1 Laptm4b Lcn2 Ldha Ldhal1 LOC120101643 Lrp1 Lyve1 Macroh2a1 Maf1 Mcrip2 Mknk1 Mlip Mmrn2 Mrfap1 Mrpl17 Mrpl28 Mrps12 Mrps24
Mrps7 Mtarc2 Mtus1 Myh9 Mypn Nap1l4 Ncln Ndufa10l1 Ndufaf8 Ndufb10 Ndufb11 Ndufb8 Ndufs7 Nedd4 Nedd8 Nek7 Npc2 Npm1 Nr0b2 Obscn Osbpl9 Ostf1 Pdlim3 Penk Per1
Pgam1 Pgk1 Phb2 Pitpnb Pkdcc Pkig Pkp2 Plac8 Plat Plcg1 Plk2 Pmp22 Pmvk Pnpla2 Poglut3 Polr2g Ppif Ppp1cc Ppp1r3c Ppp2r1b Ppp3ca Prdx1 Prdx2 Prps1 Psmb3
Psmb7 Psmc5 Psmd11 Psme1 Psmg1 Pttg1ip Rab11a Rack1 Ramp2 Rarres2 Rbms2 Rbpms2 Retsat Rexo2 RGD1561181 RGD1564906 Rheb Rhog Rmi1 Rnf10 Rpl10 Rpl10a Rpl12 Rpl23 Rps15
Rps19 Rps6 Rrad Rraga RT1-Da Rtl8a S100a16 S100a4 S100a9 Samm50 Schip1 Sec31a Selenop Selenow Serf2 Serping1 Sf3b2 Shank3 Slain2 Slc12a7 Slc16a1 Slc25a3 Slc25a4 Slc48a1 Smtn
Snx3 Sparcl1 Sptbn1 Srsf5 Stat2 Stat3 Tarbp2 Tbce Tcp1 Thap3 Tjp1 Tle5 Tln1 Tmem14c Tmem256 Tmem38a Tmem50a Tnni3k Tns1 Tob2 Tprg1l Trim72 Tspan12 Tuba1b Tubb4b
Txnip Tyrobp Ucp2 Use1 Usp18 Vdac2 Vnn1 Vps25 Vps29 Wbp2 Wdr12 Xirp1 Ypel3 Zfp36 Zfp36l2

Down-regulated or lower (309):
Alkbh3, Uqcrc2, Trak2, Tmem11, Ptgr2, Etfb, Vdac3, Hspa5, Fitm2, Fam120a, Ran, Akap17a, Rpl29, Kcna2, Cdh13, Cox8b, Stau2, Fh, Sparc, Manf, Pxdn, Psma4, Chordc1, Cops2, Kdelr2,
Txlnb, Ywhah, Pxmp2, Rbm8a, Kank1, Tgoln2, Apoo, Tmod3, Hnrnpk, Trappc13, Ppp2cb, Bach1, Smad5, Zc3h15-ps3, Tsc22d1, Rps8, Dnajc8, Popdc2, Mgp, Ndufb5, Rab21, Prkar1a, Son, Atp5f1a, C20h6orf136,
Mdh2, Mier1, Rbis, Auh, Gspt1, Tbca, Sdhd, Rps3a, Cavin1, Dync1i2, Rras2, Cycs, Mmp14, Bag3, LOC120102456, Ppfibp1, Wdr1, Vegfa, Nfib, Cxxc5, Dnaja2, Slc30a9, Luc7l2, Lhfpl6, Ndufa3,
Rxrg, Lgals1, Wsb2, Calm3, Atp5po, Mrpl18, Akt1, Hmga2, Mrpl30, Hrg, Ppp2ca, Mag, Idh3a, Rps11, Rpsa, Pklr, Slc4a1ap, Ndufb7, Tacr1, Lrpprc, Tcp11l2, Hadhb, Qki, Atp2b1, Mef2a,
Nptxr, Ldb3, Hmgb1, Nexn, Pacsin2, Tceal8, Clpx, Mfge8, Hmgn1, Cfap20, Cr1l, LOC690109, Timm21, Nrep, Neurl2, Nudt4, Ckm, Amfr, Bcap31, Afg3l2, Pts, Ptpn11, Cdv3l1, Col6a1, Tgm2,
Ccni, Pitrm1, Tmem204, Gpat4, Selenoh, Rbbp7, Gtf2h5, Zfp36l1, Chpt1, Atp5mc1, Pabir1, Fth1, Hadh, Tsc22d4, Alas2, Nme2, Eif3h, Bfar, Myl3, Lmod2, Hspb7, Psenen, Ciao2b, Nlgn2, Acadl,
Mpc1, Mrpl41, Lamb1, Usp14, Pacc1, Mxd4, Slpi, Kat2b, Ehd4, Vps51, Ddit4l, Fyttd1, Coq3, Rpl6, Smap2, Esd, Baat, Rab5if, Cd74, Rab6a, Araf, Gbe1, Ehd1, Fabp4, Decr1,
Inpp5a, Uqcrh, Itgb1, Cox6a2, Sypl1, Cav1, Raly, Timm17a, Timm10, Tcf4, Acot13, Mrpl3, Tpm1, Eef1b2, Mrps35, Stard7, Hdip1, Rpl32, Psmd2, Bckdhb, Pdcd6, Col4a5, Retreg1, Psma5, Prph,
Rps20, Snrpb, Actr10, Suclg1, Krcc1, Ldhb, Ubl3, Ece1, Mfn2, Rnase4, Eef1g, Mrpl42, Arid2, Cpt1b, Selenof, Col6a3, Ibsp, Perp, Glul, Secisbp2l, Trak1, Irf2bpl, Glod5, C7h8orf82, Acat1,
Tmod1, Spink8, Cltc, Atp5mf, Habp4, Rbm39, Agpat1, Ndufs2, Acaa2, Fam162a, Mtx2, Hsbp1, Chchd3, Csrp3, Sorbs1, Ccdc141, Sh3bgr, Atp5f1c, Adora3, Mybpc3, Arl8b, Pde4dip, Pdp1, Chst10, Pcbp1,
Ankrd10, Tm9sf2, Mtmr2, Ivd, Hibadh, Cfl1, Aldh6a1, Tsen34, Btf3, Ugp2, Cdc50a, Park7, Mrpl27, Cryab, Copz1, Ube2j2, Arf4, Mgat3, Snw1, Mrps28, Ndufs6, Armc10, Bag1, Rps17, Ltap1,
Dstn, Sdcbp, Klhl41, Arl6ip5, Plaat3, Ndufv2, Acadvl, Memo1, Cox7b, Inhbe, Pln, Dyrk2, Atp6v1c1, Sorbs2, Tpd52l1, Wdr83os, Sub1, Ybx3, Pecr, Ccnt2, Crat, Ybx1, Pcca, Pon2, Tpt1,
Mrps30, Bzw2, Churc1, Adsl, Cs, Sert1, Smpd1, LOC685548, Gabarap
